# AC-80-DI95_1uM

Organism: Homo sapiens
Source: Harmonizome dataset NIBR DRUG-seq U2OS MoA Box Gene Expression Profiles
Set type: drug perturbation
Association: gene-drug perturbation associations by differential expression of gene following drug perturbation
Measurement: gene expression by RNA-seq

Dose=1uM, Mafenide, Carbonic anhydrase inhibitor targeting CA1, CA3, CA4, CA5A, CA7, CA8, CA11, CA5B, CA10 (Novartis, 3998)

Increased expression (54):
CDC20, NDUFA9, SNU13, TNNT1, HSPB1, RHOG, KRT17, BOP1, ZNF544, CCT7, SNRPB, EIF6, POLR2E, NDUFA3, SCAND1, MLF2, HSD17B10, TIMP1, LMNA, ATOX1, ADCY2, TPM2, ADRM1, COX6B1, RPL37A,
TRAP1, VPS28, KCNN4, GAPDH, YDJC, FAM50A, PHGDH, TMED1, RPS14, TUFM, PDLIM4, SUGP1, MRPS21, NAA10, PYCR1, ROMO1, RPL18, EIF5AL1, MYL2, GAMT, UQCRC1, GNG5, NDUFA13, BCAR1, PFDN2,
GPR137, MRPL12, P4HB, MAP7D1

Decreased expression (82):
- EIF4G2 (eukaryotic translation initiation factor 4 gamma 2)
- GNAS (GNAS complex locus)
- HDHD5 (haloacid dehalogenase like hydrolase domain containing 5)
- ANXA5 (annexin A5)
- RPS4X (ribosomal protein S4 X-linked)
- RAB5IF (RAB5 interacting factor)
- RPL23 (ribosomal protein L23)
- MAPK1 (mitogen-activated protein kinase 1)
- PGK1 (phosphoglycerate kinase 1)
- BORCS5 (BLOC-1 related complex subunit 5)
- CYCS (cytochrome c, somatic)
- RAN (RAN, member RAS oncogene family)
- RNF7 (ring finger protein 7)
- TUBB6 (tubulin beta 6 class V)
- ZC3H15 (zinc finger CCCH-type containing 15)
- PCLAF (PCNA clamp associated factor)
- ARHGAP11A (Rho GTPase activating protein 11A)
- TPT1 (tumor protein, translationally-controlled 1)
- RPL23A (ribosomal protein L23a)
- RPS12 (ribosomal protein S12)
- NCBP2AS2 (NCBP2 antisense 2 (head to head))
- YBX1 (Y-box binding protein 1)
- USP14 (ubiquitin specific peptidase 14)
- CALM2 (calmodulin 2)
- RRAD (RRAD, Ras related glycolysis inhibitor and calcium channel regulator)
- LAMTOR5 (late endosomal/lysosomal adaptor, MAPK and MTOR activator 5)
- ANP32A (acidic nuclear phosphoprotein 32 family member A)
- KIF4A (kinesin family member 4A)
- DHRS2 (dehydrogenase/reductase 2)
- MAGT1 (magnesium transporter 1)
- YBX3 (Y-box binding protein 3)
- RPS8 (ribosomal protein S8)
- SENP1 (SUMO specific peptidase 1)
- STMN1 (stathmin 1)
- CEP76 (centrosomal protein 76)
- TSC22D1 (TSC22 domain family member 1)
- MAGEA3 (MAGE family member A3)
- SRFBP1 (serum response factor binding protein 1)
- NSMCE4A (NSE4A component of SMC5/6 complex)
- RPL11 (ribosomal protein L11)
- CAP1 (cyclase associated actin cytoskeleton regulatory protein 1)
- COMMD3 (COMM domain containing 3)
- RRM2 (ribonucleotide reductase regulatory subunit M2)
- AURKA (aurora kinase A)
- RHOA (ras homolog family member A)
- CKS2 (CDC28 protein kinase regulatory subunit 2)
- FOXJ2 (forkhead box J2)
- SMYD2 (SET and MYND domain containing 2)
- ENOPH1 (enolase-phosphatase 1)
- CDC42EP3 (CDC42 effector protein 3)
- JKAMP (JNK1/MAPK8 associated membrane protein)
- GXYLT2 (glucoside xylosyltransferase 2)
- YWHAQ (tyrosine 3-monooxygenase/tryptophan 5-monooxygenase activation protein theta)
- PPP1CC (protein phosphatase 1 catalytic subunit gamma)
- NBEAL1 (neurobeachin like 1)
- RNF103-CHMP3 (RNF103-CHMP3 readthrough)
- ATP5PF (ATP synthase peripheral stalk subunit F6)
- ARL6IP1 (ARL6 interacting reticulophagy regulator 1)
- MTCH1 (mitochondrial carrier 1)
- EGFL7 (EGF like domain multiple 7)
- NPC2 (NPC intracellular cholesterol transporter 2)
- NIPSNAP2 (nipsnap homolog 2)
- BAG2 (BAG cochaperone 2)
- RELL1 (RELT like 1)
- RNF150 (ring finger protein 150)
- PJA1 (praja ring finger ubiquitin ligase 1)
- RPL12 (ribosomal protein L12)
- ADNP2 (ADNP homeobox 2)
- ATP6V1E1 (ATPase H+ transporting V1 subunit E1)
- ARHGAP17 (Rho GTPase activating protein 17)
- KLHDC2 (kelch domain containing 2)
- LRRC37B (leucine rich repeat containing 37B)
- RPS27A (ribosomal protein S27a)
- CCT6A (chaperonin containing TCP1 subunit 6A)
- CENPI (centromere protein I)
- LYRM4 (LYR motif containing 4)
- SIVA1 (SIVA1 apoptosis inducing factor)
- PCLO (piccolo presynaptic cytomatrix protein)
- AP1S2 (adaptor related protein complex 1 subunit sigma 2)
- DEGS1 (delta 4-desaturase, sphingolipid 1)
- EIF5 (eukaryotic translation initiation factor 5)
- NR3C1 (nuclear receptor subfamily 3 group C member 1)

Link: https://pubchem.ncbi.nlm.nih.gov/compound/3998
